Organism: Homo sapiens
Source: Harmonizome dataset LINCS L1000 CMAP CRISPR Knockout Consensus Signatures
Set type: gene perturbation
Association: gene-gene associations by differential expression of gene A following perturbation of gene B
Measurement: gene expression by L1000 assay

Increased expression (250):
ATF3 LTF LCN2 IFI27 CDKN1A TUBB2A G0S2 SCGB2A1 DSP KRT14 SCGB1D2 ECM1 IRF7 KRT5 S100A8 CXCL8 CSTA S100P SERPINB2 KLK10 DDIT3 CHAC1 SAT1 PPP1R15A SCGB2A2
SNAI2 DCN EGR1 VNN1 BIK EGR3 IFI6 ISG20 RPS4Y1 CHIC2 GADD45A RRAGD DUSP5 FTH1 GPX1 LRRC15 MLPH KLK5 KRT23 TACSTD2 MDK BAMBI TNIP1 SPON2 INHBA
SNHG32 HSPA2 MLF1 S100A9 CXCL2 STEAP1 S100A12 EIF1AY COL11A1 DMTF1 CTSK ATP6V1D VTCN1 ASNS IFRD1 CRIP1 QPCT KRT17 ATF4 IER5 JUNB PERP NFIL3 MME SLC3A2
BTG1 PDLIM4 ATOX1 IL1RN KLK11 CAPN3 BASP1 GPNMB THBS2 EIF5A DNAJB2 LAMC2 EVI2A AZGP1 MAP1LC3B H2AC6 CTSV BCL2A1 CALML5 ARG1 BUD31 KLK6 FOSL1 CEL CXCL3
MOSPD1 UPP1 CD55 LY96 KRT16 MMP11 NEU1 CFB DYRK3 IER2 GABRP HMGA1 CCL20 PLAUR PDGFRA GPR137B CEBPG HMOX1 CYBA GCH1 MYRF SARS1 TNFAIP3 SERPINE2 GRB7
INTS6 COMP MFAP3L BIRC3 BBLN KDM5D FXYD3 KLF2 CXCL1 BEX4 CRISPLD2 GMPR S100A7 F5 GSTP1 IL1B OPTN RPS27L MT1X TNFAIP2 LARP6 MMP9 CDKN1C KLK8 SLC25A46
CD36 MAFF STYXL1 YPEL5 CCNE1 XPNPEP1 TCL1A LIF CUTA CENPU VEGFA CYB5R1 PSAP MMP1 ZC3H12A TRIP6 FGFR1 MAD1L1 NEAT1 ARHGEF2 ZNF410 GJA1 GSTO1 PLK3 BTG3
PLA1A SLC67A1 SIK1 MT1G PHF11 XBP1 SCG5 C21orf91 DNAJB9 KLF10 TUBA4A FST JUP HSPB1 HLA-B UROD PHLDA2 TRIM29 SLC16A6 SERPINB5 VNN2 CTH ISG15 CLDN3 BLNK
POLDIP2 AREG PTGDS IL1A MZB1 HSPH1 MICAL2 TIMP1 SQSTM1 DEFB1 GRN HERPUD1 MMP19 TES AKAP8L EIF3G NKX3-1 FOSB DRC9 JAG1 S100A11 P4HA2 TAF10 NAV3 AARS1
ECM2 PDGFA TBC1D9 PPIF GARS1 VEGFC KRT7 RRAGC TMPRSS4 COL10A1 PTP4A3 YARS1 TIPARP NVL HOXB2 SRPX SLC7A5 NPC2 PXDC1 GLRX ZNHIT1 ATP6V1E1 DUSP14 CD79B TNNT1

Decreased expression (250):
LMO3, NETO2, MGP, KIF20A, SMC1A, LPCAT1, SDC2, CPE, BEX1, TMT1A, LCP1, OLFM1, MPZL2, RGS5, PCP4, SFTPB, ELP1, CACNA2D2, CEACAM6, SCD, GAP43, TSEN2, GLUL, FHL1, C1QB,
HOPX, DIXDC1, PLA2G2A, EIF4G1, TENT5A, PLK1, ADGRL2, FABP7, FCGBP, SRSF1, PUDP, PCSK1, RAB4A, PPP2R2B, SFTPD, PTGER4, FOXF1, KIF14, ABCA3, PBX1, ZMIZ1, PLCB1, TGM2, C1QA, ARHGDIB,
ANP32A, RHOBTB3, FAM13A, ADARB1, EML4, AUTS2, SFTPC, SFTPA2, PPARG, SORL1, TGFBR3, RNF128, SCAMP1, MATN2, NFIB, XPO7, TAF9B, ID1, ZNF512B, NDNF, DPYD, ACTG2, MYH11, ATP1A2, OIP5,
A2M, TBL1X, CYP2B6, PSMD11, KLHL23, LAMA4, PSRC1, GPM6A, ZMYND11, FAR2, PRKDC, LRP8, NREP, AGPAT5, CCNA2, NR2F1, LMNB1, PIR, EGLN3, IMPA2, ADGRL3, NUCKS1, MPPED2, LPP, ADCY9,
ALDH3A2, SRP72, CIT, COL4A6, HADHA, TACC1, ADORA2B, NES, GNAQ, RAPGEF5, NKX2-1, USP34, ANOS1, PCYOX1, TRIP13, PHACTR2, ASPM, TBL1XR1, ABCC3, TMEM135, DPY19L1, CEACAM5, SLC27A2, RBPMS, LIMCH1,
TFF3, RET, CLCA4, KCND3, SNX10, HIP1, GABRE, PARM1, FRY, NPTX2, NUP160, PLN, UBXN7, ARB2A, ATP8A1, CREB3L2, PBX3, MCTP2, SLC37A4, GDE1, DLAT, VSIG4, IGFBP5, MAOA, FERMT1,
PLCE1, ACLY, BCHE, GPC3, TRHDE, ADGRG6, ATRX, MMP2, CHD9, TNS1, LMAN1, HNRNPR, PRUNE2, RTN1, PDZD2, TSPAN7, SPC25, CD302, PCDH8, PLEKHA1, PAFAH1B1, MCM3AP-AS1, MID1, MAP3K5, PRKCA,
SPARCL1, PRKCB, SLC19A1, APLP2, NLGN1, GBP2, ATAD2, PDZK1, SUB1, FABP1, SORBS1, CHEK1, ASPH, ARHGAP44, LDOC1, HNRNPA2B1, SUMO3, BCLAF1, DMD, CLCA1, TLR4, ARID1A, THSD7A, TIMP4, NCAM1,
KIF11, UNC13B, KIF23, CHRDL1, FGG, EIF1AX, YEATS4, STS, LAPTM4B, ADAMTSL3, AOC3, LGALS13, SLC4A4, ACTC1, LOC283683, BCAP31, ADIRF, AQP4, LTA4H, PGC, NAA15, COMMD10, BUB1, DIAPH2, SLC39A8,
ODAM, ERAP2, PDE3B, PCOLCE2, SLC39A6, SQLE, PRMT2, HMGB1, PRC1, EXOC5, ISOC1, FTO, XYLT1, SGCG, BUB1B, SETBP1, PLS1, ADGRF5, UQCRC2, KIF18B, ME2, KRT20, NNT, MGLL, SH3BGRL

Gene list: POLA1
polymerase (DNA directed), alpha 1, catalytic subunit. This gene encodes the catalytic subunit of DNA polymerase, which together with a regulatory and two primase subunits, forms the DNA polymerase alpha complex. The catalytic subunit plays an essential role in the initiation of DNA replication. [provided by RefSeq, Mar 2010] (NCBI Entrez Gene Database, 5422)
Link: https://ncbi.nlm.nih.gov/gene/5422
